Neratinib (maleate)_CFPAC-1
Homo sapiens, Harmonizome dataset Tahoe Therapeutics Tahoe 100M Perturbation Atlas

Neratinib (maleate) perturbation in CFPAC-1 cell line (Tahoe Therapeutics)

Set type: drug perturbation
Association: gene-drug perturbation associations by differential expression of gene following drug perturbation
Measurement: gene expression by RNA-seq

Increased expression (100):
- SAMD4A (sterile alpha motif domain containing 4A)
- SCD (stearoyl-CoA desaturase)
- BACE2 (beta-secretase 2)
- FTL (ferritin light chain)
- FTH1 (ferritin heavy chain 1)
- MCL1 (MCL1 apoptosis regulator, BCL2 family member)
- HDAC9 (histone deacetylase 9)
- PCBP2 (poly(rC) binding protein 2)
- ITGA2 (integrin subunit alpha 2)
- GCLC (glutamate-cysteine ligase catalytic subunit)
- MYO5B (myosin VB)
- IGFBP3 (insulin like growth factor binding protein 3)
- VEGFA (vascular endothelial growth factor A)
- UBE2H (ubiquitin conjugating enzyme E2 H)
- PPARD (peroxisome proliferator activated receptor delta)
- GULP1 (GULP PTB domain containing engulfment adaptor 1)
- MUC4 (mucin 4, cell surface associated)
- CLDN4 (claudin 4)
- ARHGAP5 (Rho GTPase activating protein 5)
- PFKFB3 (6-phosphofructo-2-kinase/fructose-2,6-biphosphatase 3)
- SVIL (supervillin)
- SYNE2 (spectrin repeat containing nuclear envelope protein 2)
- KLF6 (KLF transcription factor 6)
- UBC (ubiquitin C)
- MACF1 (microtubule actin crosslinking factor 1)
- DTNA (dystrobrevin alpha)
- SMURF1 (SMAD specific E3 ubiquitin protein ligase 1)
- CAMK1D (calcium/calmodulin dependent protein kinase ID)
- JUP (junction plakoglobin)
- B2M (beta-2-microglobulin)
- SLC2A1 (solute carrier family 2 member 1)
- AGAP1 (ArfGAP with GTPase domain, ankyrin repeat and PH domain 1)
- MYH9 (myosin heavy chain 9)
- TRIO (trio Rho guanine nucleotide exchange factor)
- TXNRD1 (thioredoxin reductase 1)
- RBCK1 (RANBP2-type and C3HC4-type zinc finger containing 1)
- STC2 (stanniocalcin 2)
- FMNL2 (formin like 2)
- RAPGEF2 (Rap guanine nucleotide exchange factor 2)
- MACC1 (MET transcriptional regulator MACC1)
- SQSTM1 (sequestosome 1)
- IGF1R (insulin like growth factor 1 receptor)
- MAP4K3 (mitogen-activated protein kinase kinase kinase kinase 3)
- OPTN (optineurin)
- DST (dystonin)
- PPP1R15A (protein phosphatase 1 regulatory subunit 15A)
- APOL1 (apolipoprotein L1)
- RAI14 (retinoic acid induced 14)
- ZFAND3 (zinc finger AN1-type containing 3)
- CLIP4 (CAP-Gly domain containing linker protein family member 4)
- BCAR3 (BCAR3 adaptor protein, NSP family member)
- EZR (ezrin)
- RAP2B (RAP2B, member of RAS oncogene family)
- TGM2 (transglutaminase 2)
- PIP4K2A (phosphatidylinositol-5-phosphate 4-kinase type 2 alpha)
- B4GALT5 (beta-1,4-galactosyltransferase 5)
- RIMKLB (ribosomal modification protein rimK like family member B)
- APP (amyloid beta precursor protein)
- DSPP (dentin sialophosphoprotein)
- HSP90AB1 (heat shock protein 90 alpha family class B member 1)
- RASAL2 (RAS protein activator like 2)
- NPC1 (NPC intracellular cholesterol transporter 1)
- HLA-A (major histocompatibility complex, class I, A)
- PLAUR (plasminogen activator, urokinase receptor)
- KRT19 (keratin 19)
- GPCPD1 (glycerophosphocholine phosphodiesterase 1)
- BCL2L1 (BCL2 like 1)
- JUN (Jun proto-oncogene, AP-1 transcription factor subunit)
- UGDH (UDP-glucose 6-dehydrogenase)
- NR3C1 (nuclear receptor subfamily 3 group C member 1)
- KTN1 (kinectin 1)
- TMCC3 (transmembrane and coiled-coil domain family 3)
- EIF1 (eukaryotic translation initiation factor 1)
- SPSB1 (splA/ryanodine receptor domain and SOCS box containing 1)
- NFE2L1 (NFE2 like bZIP transcription factor 1)
- EIF5 (eukaryotic translation initiation factor 5)
- AHNAK2 (AHNAK nucleoprotein 2)
- TJP1 (tight junction protein 1)
- WARS1 (tryptophanyl-tRNA synthetase 1)
- ZFP36L1 (ZFP36 like 1 zinc finger CCCH-type)
- TPM3 (tropomyosin 3)
- TSC22D2 (TSC22 domain family member 2)
- CTNND1 (catenin delta 1)
- RAB7A (RAB7A, member RAS oncogene family)
- ZNRF1 (zinc and ring finger 1)
- ATP2B4 (ATPase plasma membrane Ca2+ transporting 4)
- RAD51B (RAD51 paralog B)
- HSPA1A (heat shock protein family A (Hsp70) member 1A)
- PLEC (plectin)
- RFFL (ring finger and FYVE like domain containing E3 ubiquitin protein ligase)
- APOL2 (apolipoprotein L2)
- CSTB (cystatin B)
- RPS18 (ribosomal protein S18)
- CEMIP (cell migration inducing hyaluronidase 1)
- KCNK1 (potassium two pore domain channel subfamily K member 1)
- BRD2 (bromodomain containing 2)
- RALGPS2 (Ral GEF with PH domain and SH3 binding motif 2)
- P4HB (prolyl 4-hydroxylase subunit beta)
- BNIP3 (BCL2 interacting protein 3)
- KANSL1 (KAT8 regulatory NSL complex subunit 1)

Decreased expression (100):
MMP7 ARHGAP26 PTMA ASPH TMSB10 TPT1 LAMA4 EFNA5 TMSB4X LAMC2 TM4SF1 HSP90B1 HSPA5 MAML2 ERO1A GAPDH FUT8 SEMA3A SEMA4B HLA-B ATP1B1 IRAK3 CD2AP HIF1A RPS24
FNDC3B PDE4D NCKAP5 CDK6 ACTG1 SLC12A2 ITGA6 CP HNRNPA2B1 HMGA2 CD55 PLAT RPS21 VCL ITGB1 SLC6A14 PGK1 LAMB3 CD44 EREG STAT1 SLC5A3 PDLIM5 ITGA1 PRKCA
NDRG1 RPL35A RPL23 NFAT5 NHS IER3 TPM1 SP100 AHR ANXA2 RRBP1 EHBP1 MYOF NUCKS1 ARHGAP32 RPLP1 PTTG1IP TOP2A KDM3A SLC4A4 KRT8 WSB1 HNRNPH1 ADGRG6 IFI16
RPL34 RPL11 HIVEP3 DCBLD2 MKI67 OGA SMYD3 MCTP1 ANTXR2 RPS8 RPL9 TFPI MBNL1 SHROOM3 AP2B1 BIRC3 ARL6IP1 ACTN4 RPLP0 DENND4A COL4A2 CALM2 SLC38A2 ZMYND8 EPS8
